Darinaparsin_HS-578T
Homo sapiens, Harmonizome dataset Tahoe Therapeutics Tahoe 100M Perturbation Atlas

Darinaparsin perturbation in HS-578T cell line (Tahoe Therapeutics)

Set type: drug perturbation
Association: gene-drug perturbation associations by differential expression of gene following drug perturbation
Measurement: gene expression by RNA-seq

Increased expression (100):
- FN1 (fibronectin 1)
- CXCL8 (C-X-C motif chemokine ligand 8)
- HSPA5 (heat shock protein family A (Hsp70) member 5)
- SERPINE1 (serpin family E member 1)
- MT2A (metallothionein 2A)
- STC1 (stanniocalcin 1)
- HSP90B1 (heat shock protein 90 beta family member 1)
- INHBA (inhibin subunit beta A)
- IER3 (immediate early response 3)
- EXT1 (exostosin glycosyltransferase 1)
- ERRFI1 (ERBB receptor feedback inhibitor 1)
- ASPH (aspartate beta-hydroxylase)
- ZBTB38 (zinc finger and BTB domain containing 38)
- LDHA (lactate dehydrogenase A)
- ENO1 (enolase 1)
- VCL (vinculin)
- CAVIN1 (caveolae associated protein 1)
- CALR (calreticulin)
- PARP14 (poly(ADP-ribose) polymerase family member 14)
- MYH9 (myosin heavy chain 9)
- PPP1R15A (protein phosphatase 1 regulatory subunit 15A)
- TPT1 (tumor protein, translationally-controlled 1)
- TM4SF1 (transmembrane 4 L six family member 1)
- IFI6 (interferon alpha inducible protein 6)
- PLEC (plectin)
- IGFBP7 (insulin like growth factor binding protein 7)
- CANX (calnexin)
- ITGA2 (integrin subunit alpha 2)
- WWTR1 (WW domain containing transcription regulator 1)
- TMSB4X (thymosin beta 4 X-linked)
- PDLIM5 (PDZ and LIM domain 5)
- ANGPTL4 (angiopoietin like 4)
- ACTG1 (actin gamma 1)
- EIF1 (eukaryotic translation initiation factor 1)
- HLA-B (major histocompatibility complex, class I, B)
- RIGI (RNA sensor RIG-I)
- SQSTM1 (sequestosome 1)
- ST3GAL1 (ST3 beta-galactoside alpha-2,3-sialyltransferase 1)
- RPL26 (ribosomal protein L26)
- RACK1 (receptor for activated C kinase 1)
- KLF6 (KLF transcription factor 6)
- HSP90AB1 (heat shock protein 90 alpha family class B member 1)
- DDX5 (DEAD-box helicase 5)
- TMEM158 (transmembrane protein 158)
- STAT1 (signal transducer and activator of transcription 1)
- LAMC1 (laminin subunit gamma 1)
- RPL30 (ribosomal protein L30)
- SP100 (SP100 nuclear body protein)
- APP (amyloid beta precursor protein)
- RPS8 (ribosomal protein S8)
- PALLD (palladin, cytoskeletal associated protein)
- PLOD2 (procollagen-lysine,2-oxoglutarate 5-dioxygenase 2)
- PTGS2 (prostaglandin-endoperoxide synthase 2)
- CNTN5 (contactin 5)
- ALCAM (activated leukocyte cell adhesion molecule)
- SAMD9 (sterile alpha motif domain containing 9)
- B2M (beta-2-microglobulin)
- RPS12 (ribosomal protein S12)
- HDAC9 (histone deacetylase 9)
- COL3A1 (collagen type III alpha 1 chain)
- RPS3 (ribosomal protein S3)
- CALM1 (calmodulin 1)
- TBX3 (T-box transcription factor 3)
- IL6ST (interleukin 6 cytokine family signal transducer)
- IFITM3 (interferon induced transmembrane protein 3)
- TMSB10 (thymosin beta 10)
- SLC7A2 (solute carrier family 7 member 2)
- IRAK2 (interleukin 1 receptor associated kinase 2)
- LAMC2 (laminin subunit gamma 2)
- INTS6 (integrator complex subunit 6)
- TPM4 (tropomyosin 4)
- CAP1 (cyclase associated actin cytoskeleton regulatory protein 1)
- ZBTB20 (zinc finger and BTB domain containing 20)
- TFPI (tissue factor pathway inhibitor)
- AKAP12 (A-kinase anchoring protein 12)
- RPL12 (ribosomal protein L12)
- RPL34 (ribosomal protein L34)
- RPL37A (ribosomal protein L37a)
- NT5E (5'-nucleotidase ecto)
- SERPINE2 (serpin family E member 2)
- HLA-E (major histocompatibility complex, class I, E)
- NAP1L1 (nucleosome assembly protein 1 like 1)
- YWHAZ (tyrosine 3-monooxygenase/tryptophan 5-monooxygenase activation protein zeta)
- BZW1 (basic leucine zipper and W2 domains 1)
- ARFGAP3 (ARF GTPase activating protein 3)
- IER2 (immediate early response 2)
- YWHAB (tyrosine 3-monooxygenase/tryptophan 5-monooxygenase activation protein beta)
- F3 (coagulation factor III, tissue factor)
- CTSB (cathepsin B)
- RSU1 (Ras suppressor protein 1)
- RPS24 (ribosomal protein S24)
- GJA1 (gap junction protein alpha 1)
- P4HA2 (prolyl 4-hydroxylase subunit alpha 2)
- HSP90AA1 (heat shock protein 90 alpha family class A member 1)
- RPL13A (ribosomal protein L13a)
- ARPC2 (actin related protein 2/3 complex subunit 2)
- ITGA3 (integrin subunit alpha 3)
- DUSP6 (dual specificity phosphatase 6)
- AHNAK (AHNAK nucleoprotein)
- HSPA8 (heat shock protein family A (Hsp70) member 8)

Decreased expression (100):
- IGFBP3 (insulin like growth factor binding protein 3)
- NDRG1 (N-myc downstream regulated 1)
- CADM1 (cell adhesion molecule 1)
- VEGFA (vascular endothelial growth factor A)
- FNDC3B (fibronectin type III domain containing 3B)
- TRIO (trio Rho guanine nucleotide exchange factor)
- PDE10A (phosphodiesterase 10A)
- KCNMA1 (potassium calcium-activated channel subfamily M alpha 1)
- UBR5 (ubiquitin protein ligase E3 component n-recognin 5)
- SPOCK1 (SPARC (osteonectin), cwcv and kazal like domains proteoglycan 1)
- JARID2 (jumonji and AT-rich interaction domain containing 2)
- SPARC (secreted protein acidic and cysteine rich)
- TSC22D2 (TSC22 domain family member 2)
- PTK2 (protein tyrosine kinase 2)
- GOLGA4 (golgin A4)
- QKI (QKI, KH domain containing RNA binding)
- COL6A3 (collagen type VI alpha 3 chain)
- KMT2E (lysine methyltransferase 2E (inactive))
- ATP13A3 (ATPase 13A3)
- COL5A1 (collagen type V alpha 1 chain)
- PABPC1 (poly(A) binding protein cytoplasmic 1)
- ZNF292 (zinc finger protein 292)
- TRAM1 (translocation associated membrane protein 1)
- RUNX1 (RUNX family transcription factor 1)
- RBM39 (RNA binding motif protein 39)
- DPYSL3 (dihydropyrimidinase like 3)
- CD109 (CD109 molecule)
- ZFAND3 (zinc finger AN1-type containing 3)
- TMEM165 (transmembrane protein 165)
- UBA6 (ubiquitin like modifier activating enzyme 6)
- USP3 (ubiquitin specific peptidase 3)
- COPA (coat protein complex I subunit alpha)
- P4HA1 (prolyl 4-hydroxylase subunit alpha 1)
- KIF13A (kinesin family member 13A)
- TFG (trafficking from ER to golgi regulator)
- ESYT2 (extended synaptotagmin 2)
- NOTCH2 (notch receptor 2)
- ASAP1 (ArfGAP with SH3 domain, ankyrin repeat and PH domain 1)
- CDH13 (cadherin 13)
- MATR3 (matrin 3)
- KMT2C (lysine methyltransferase 2C)
- GBE1 (1,4-alpha-glucan branching enzyme 1)
- SBF2 (SET binding factor 2)
- ERO1A (endoplasmic reticulum oxidoreductase 1 alpha)
- ELL2 (elongation factor for RNA polymerase II 2)
- REV3L (REV3 like, DNA directed polymerase zeta catalytic subunit)
- RLF (RLF zinc finger)
- CCNL1 (cyclin L1)
- MKLN1 (muskelin 1)
- ANKRD11 (ankyrin repeat domain 11)
- HSPA9 (heat shock protein family A (Hsp70) member 9)
- TBC1D23 (TBC1 domain family member 23)
- RBPJ (recombination signal binding protein for immunoglobulin kappa J region)
- HELZ (helicase with zinc finger)
- MGAT5 (alpha-1,6-mannosylglycoprotein 6-beta-N-acetylglucosaminyltransferase)
- CD44 (CD44 molecule (IN blood group))
- EGFR (epidermal growth factor receptor)
- ADAM9 (ADAM metallopeptidase domain 9)
- CABIN1 (calcineurin binding protein 1)
- ADAM17 (ADAM metallopeptidase domain 17)
- PPP2R2A (protein phosphatase 2 regulatory subunit Balpha)
- HSPG2 (heparan sulfate proteoglycan 2)
- RAB6A (RAB6A, member RAS oncogene family)
- PDE8A (phosphodiesterase 8A)
- PSD3 (pleckstrin and Sec7 domain containing 3)
- RNF145 (ring finger protein 145)
- NBAS (NBAS subunit of NRZ tethering complex)
- SREK1 (splicing regulatory glutamic acid and lysine rich protein 1)
- RAB2A (RAB2A, member RAS oncogene family)
- TENT4A (terminal nucleotidyltransferase 4A)
- PTEN (phosphatase and tensin homolog)
- DPYD (dihydropyrimidine dehydrogenase)
- COL7A1 (collagen type VII alpha 1 chain)
- SETD5 (SET domain containing 5)
- GLS2 (glutaminase 2)
- ATP11B (ATPase phospholipid transporting 11B (putative))
- RBFOX2 (RNA binding fox-1 homolog 2)
- ITCH (itchy E3 ubiquitin protein ligase)
- MRPS6 (mitochondrial ribosomal protein S6)
- PCBP2 (poly(rC) binding protein 2)
- P4HB (prolyl 4-hydroxylase subunit beta)
- EEF2 (eukaryotic translation elongation factor 2)
- VEGFC (vascular endothelial growth factor C)
- COL6A1 (collagen type VI alpha 1 chain)
- PARD3 (par-3 family cell polarity regulator)
- ZNF207 (zinc finger protein 207)
- MARCHF6 (membrane associated ring-CH-type finger 6)
- ACTN4 (actinin alpha 4)
- GSK3B (glycogen synthase kinase 3 beta)
- MYO9B (myosin IXB)
- EPS8 (EGFR pathway substrate 8, signaling adaptor)
- RERE (arginine-glutamic acid dipeptide repeats)
- SRPK2 (SRSF protein kinase 2)
- PTPRG (protein tyrosine phosphatase receptor type G)
- DYRK1A (dual specificity tyrosine phosphorylation regulated kinase 1A)
- ARF4 (ARF GTPase 4)
- NFIX (nuclear factor I X)
- PRR16 (proline rich 16)
- SPAG9 (sperm associated antigen 9)
- LAMA5 (laminin subunit alpha 5)
